LJP006 A549 24H-palbociclib-10
Homo sapiens, Enrichr library LINCS L1000 Chem Pert

Set type: genes differentially expressed after treatment with a drug or compound
Resource: https://clue.io/

Up-regulated or higher (72):
LDOC1, FGG, ANXA4, OSBPL10, EHD3, CFB, RTN1, KRT8, AGTR1, GDE1, NEBL, STAB1, DNAJC6, EPAS1, CXCL10, COMT, MT2A, MTSS1, FGFR2, AHR, HSP90B1, CP, TF, SUCLG2, PLK2,
TM4SF1, LXN, ANK3, ORAI3, TMEM230, MT1X, LIMCH1, HES1, SLC12A2, DNAJC12, SPOCK2, TSPAN4, CLU, FOLR1, TOX3, RARRES1, CFD, PIEZO2, ITGA3, CYP3A5, LGALS3BP, KRT18, SLC1A1, KRT7, GATA3,
PRNP, ADIRF, TFPI, CXCL13, PON2, FRZB, P4HTM, FGA, TCIM, SLC67A1, EFNA1, FCGBP, SPTSSA, NPTX2, SULT1A1, CHRDL1, STS, DUSP6, ANG, CYFIP2, CYP4B1, KRT19

Down-regulated or lower (138):
TOP2A, PTTG1, NSD2, CCNB1, PRIM1, HJURP, SLC7A1, TAGLN, LIG1, UBE2C, H2BC8, CDCA8, RAD51AP1, ASPM, DSCC1, GAL, EZH2, GINS2, KIF18B, KIF23, TIPIN, RRM2, FBXO5, FANCI, CCNB2,
RFC4, YKT6, NEIL3, AURKB, IL1R2, CDC7, NEK2, DLGAP5, PBK, ADM, NDC80, KIF15, CENPN, PCLAF, CENPA, TWIST1, ECT2, CKS2, PRC1, CENPU, MCM7, CCNA2, MCM6, FEN1, RAD51,
KIF11, HMGB3, RFC5, TEX30, HOXC10, RFC3, CDK2, MAD2L1, DHFR, SHCBP1, CDC6, USP1, BUB1, BRCA1, NCAPH, KIF4A, ESPL1, POLE2, SPARCL1, VRK1, TMPO, AURKA, DNA2, ANP32E, NCAPG2,
MYBL2, PLK4, KIF20A, NCAPG, ZWILCH, STMN1, SMC4, IGFBP5, KIF14, TMSB15A, SLC47A1, TPX2, FOXM1, OIP5, DTL, MCM4, CRISP3, LOXL1, TPSAB1, BIRC5, MKI67, RFC2, EXO1, CDC20, SPAG5,
CDC25A, CEP55, TACC3, DEPDC1, E2F8, CENPF, CDKN3, H2AZ2, LAMP5, UBE2S, CDCA3, CCNF, DBF4, CDT1, ATAD2, HELLS, HMMR, ESR1, MELK, CDK1, CENPE, RRM1, MCM10, TTK, MMP9,
GTSE1, SPC25, TAF5, RACGAP1, UGCG, ASF1B, HMGB2, SMC2, ZWINT, LMNB1, HOXC6, NUSAP1, PIMREG
